Organism: Homo sapiens
Source: Harmonizome dataset Tahoe Therapeutics Tahoe 100M Perturbation Atlas
Set type: drug perturbation
Association: gene-drug perturbation associations by differential expression of gene following drug perturbation
Measurement: gene expression by RNA-seq

Increased expression (100):
VIM EEF2 DLG1 FTH1 PTMA NFAT5 TMSB4X CXCL8 GARS1 NFKBIA RASSF8 HSP90AB1 LRRC49 HLA-B ANKRD11 DST KLF6 HSP90AA1 CADM2 EFNA5 AHNAK GNPDA1 HSPA5 WARS1 DDIT4
PLK2 EPHA4 SLC38A2 TNFRSF10B CAMTA1 IARS1 PPP1R15A TNS3 HSPA9 ENO1 KRT18 ZDHHC14 TMEM123 ANXA2 HSPH1 SLC38A1 MYC RAB7A H1-0 HSPD1 GNB1 HDLBP RNF213 HDAC9 CD44
SQSTM1 PTPRF WAC HOOK2 CALR SMG1 CTNNA1 ABTB2 LRRFIP1 FLNB SCD ITPR3 ARL4C TUBB ARHGEF2 DYNC1H1 KCNMA1 SPIRE1 AARS1 PLIN2 MAP4 HIVEP1 SESN2 APP JUN
CRY1 SEMA3C ASNS CLIP2 MYOF PTTG1IP NAP1L1 NR2F1 CUX1 EPB41 EGFR KPNB1 CSMD3 EIF4A2 FKBP10 SFTPA2 YARS1 VEGFA LOC102724023 FNDC3B SLC7A5 QKI PLEC LARP1 KMT2A

Decreased expression (100):
MT2A, GAPDH, GPRC5A, TM4SF1, TXNRD1, PSD3, KMT2E, IGF2BP3, ASAP1, SLC4A7, MT1X, BCAR3, USP34, WWTR1, ERRFI1, PTPN12, ITGB1, HSP90B1, MT1E, TFPI, RAI1, RPS2, TNFRSF10D, RERE, ZEB1,
NAMPT, SLC20A1, YBX3, ANGPTL4, RAPGEF6, SPRY4, GBE1, PRKRIP1, GCLM, PYGL, CSNK1A1, ZMYND8, KPNA4, EMP1, SDCCAG8, WDR26, HIVEP3, CEP170, CDCP1, SERPINB1, ZNF292, ANTXR2, UACA, ASAP2, IMMP2L,
EZR, SPIDR, VMP1, RTN4, ASPM, BNIP3L, DNTTIP1, SMURF2, SEC24A, HSPA8, PRDX1, TMEM41B, SLCO1B3, ADARB1, POM121, RECQL, FERMT1, SPRED2, CAPRIN2, BARX2, S100A6, KDM4C, ARHGAP29, CENPF, DIAPH3,
RRM2, CMIP, KIAA1958, ERCC1, PLAUR, YEATS2, ACTR2, IL6ST, USP12, VPS13B, ADAM17, BRAF, PARP4, NEK7, MAP4K4, PCBP2, BRWD3, HPCAL1, CAMSAP2, EVI5, POLR2A, FOXJ3, MYO9B, ALG13, NSUN6

Gene list: Niclosamide (olamine)_MIA PaCa-2
Niclosamide (olamine) perturbation in MIA PaCa-2 cell line (Tahoe Therapeutics)
